proglumide
Homo sapiens, DSigDB

Evidence: expression signature from Connectivity Map microarrays

Down in HL60 cells (1):
RHOT2

Down in MCF7 cells (1):
PPP3R1

Up in PC3 cells (1):
- LINC00273 (long independently transcribed non-coding RNA 273)
